Organism: Homo sapiens
Source: Enrichr library LINCS L1000 Chem Pert
Set type: genes differentially expressed after treatment with a drug or compound
Resource: https://clue.io/

Up-regulated or higher (68):
FGFR4, RABAC1, S100P, SPON2, SCNN1A, VAT1, TOX, TMEM135, PBXIP1, XIST, DLG5, AKR1C2, GPC3, MAOB, WDTC1, CFB, NAP1L3, SLC4A4, EGFL6, SERPINA1, CLDN7, GOLPH3, RCN1, NEAT1, CCL4,
NCOA2, FGB, KRT19, CP, F13A1, KAT6B, ATP9A, DDC, FGG, SLC3A1, FBLN1, ALDH1A1, DLK1, SLC1A1, SELENOP, LOC100505650, KDELR1, PEG3, NID2, ZNF91, CAPN1, FXYD2, SLPI, KCNJ16, NFIL3,
MUC1, PERP, CPS1, SCP2, TPP1, ATP2B1, HLA-DQA1, CLDN10, ORM1, RCBTB2, FGA, QPRT, HGD, VTCN1, PDZK1, TTC3, PLEK, GRAMD1C

Down-regulated or lower (49):
AHNAK2 ALOX5 AP1S2 APOD ARL4C CCL2 CHIC2 CNPY3 COMP CTSH CYP1B1 DDX3Y DUSP7 EFEMP1 EIF1AY EPHA2 FABP4 FCER1A FOSL1 GPRC5A H2BC8 HBEGF HES1 HLA-DQB1 IER5
IGFBP5 KCNN4 KDM5D KLK11 MGP NES NOL3 NRIP1 NT5E PDGFC PHLDA1 PHLDA2 PLAT PMP22 PRG2 RAD51C RFC2 RPS4Y1 SHB SOX9 TM4SF1 TMEM158 TPM1 VGLL4

Gene set: LJP009 HCC515 24H-dasatinib-3.33
